Set: SCYL1 KD HUMAN GSE23103 SAMPLE 2440
Species: Homo sapiens
Database: KEA3, kinase perturbations GEO library
Content: genes that change after a single kinase is perturbed (GEO study)

Genes (346):
AARS1, ACAD11, ACSL1, ACSS2, ADGRL2, ADIRF, AIF1L, ALDH1L2, ALDH6A1, ALDOC, ALPK2, AMFR, ANKRA2, ANKRD27, ANKRD36, ANO3, ANTXR2, APEX2, APOLD1, ARG2, ARHGAP12, ARHGAP19, ASAP2, ASNS, ATF6B,
BAHD1, BBC3, BEX2, BGN, BICRAL, BOLA1, BRD1, BRD3, C1ORF134, C1orf74, C22orf39, C5, CAMK1D, CAMK4, CCL2, CCNB1IP1, CDH13, CDT1, CEBPG, CEP57, CFAP263, CFH, CHAC1, CIRSR, CLCN6,
CLIC3, CLK1, CLK2, COL9A3, COPG1, CREB3L4, CRELD1, CSNK2A2, CSPG4, CTH, CXCL1, DAB1, DDIT3, DHCR24, DLG4, DMBT1, DPY19L2P2, DSC2, DUSP6, ECM2, EEIG2, EIF3J-DT, ELOVL6, ENOX1, EPB41L4A-AS1,
ERFE, ERLIN2, ERRFI1, ESCO1, ETV5, FABP3, FADS1, FAM229B, FAM24B, FANCE, FBN2, FBXL4, FDFT1, FGF21, FGFBP1, FHOD3, FKBP1B, FLJ32255, FRMD3, FST, FUT1, GABRG2, GAGE12C, GAGE12E, GAGE12I,
GAGE3, GAGE5, GAGE8, GATAD2B, GCOM1, GFPT2, GGPS1, GLUD1, GLYR1, GNAZ, GOLGA5, GPC5, GPD1L, GPM6A, GPX3, GRB14, H1-0, H1-5, HASPIN, HERPUD1, HES6, HK2, HLX, HMGCR, HMGCS1,
HOTAIR, HRES1, HSD17B7, HSPA5, HSPBAP1, HYOU1, IDH1-AS1, IDI1, IFI44L, IGF2BP2, IL17RD, IL20RB, INHBE, INPP4B, INSIG2, ISL2, JAG1, JMJD1C-AS1, JMY, KDM1A, KIAA0040, KIAA1549, KIAA1958, KIF15, KIF21A,
KIFAP3, KRT14, KYAT3, LAMB1, LAMP3, LARP6, LCN2, LETMD1, LGSN, LINC00324, LINC00339, LINC00467, LINC00473, LINC01133, LINGO2, LIPG, LMNB1, LMO4, LOC100132891, LOC100288092, LOC100288693, LOC100289610, LOC100505712, LOC100505730, LOC100505971,
LOC100506057, LOC100506325, LOC100507248, LOC100508591, LOC100510175, LOC103344931, LOC284561, LOC285074, LOC286437, LOC554207, LOXL1-AS1, LPAR1, LPIN1, LRBA, LRP4, LRRC73, LSS, LTBP2, LURAP1L, LYRM1, MAL2, MALL, MAN1A1, MAOA, MAP1B,
MAP2, MAP3K21, MAP7D2, MEF2C, METTL2B, MIR100HG, MKX, MNS1, MNT, MOB1B, MORN4, MRAP2, MSMO1, MSRB2, MTMR11, MXI1, NCR3LG1, NDRG1, NELL2, NIBAN1, NOA1, NOG, NPM3, NR3C2, NRTN,
NUDT3, NUPR1, OIP5-AS1, OLMALINC, OPLAH, OSBPL6, OSCAR, PABPC4L, PAN2, PAQR8, PAX6, PCED1B, PCK2, PCOLCE, PCOLCE2, PCSK1, PCSK9, PCYOX1L, PDE10A, PDGFC, PDIA4, PDK1, PELI2, PHF13, PHGDH,
PLCL1, PLSCR4, PNMA2, PPARG, PPL, PRKCI, PRKX, PRR16, PSD3, PTGR2, PTX3, RAB26, RAB33B, RAD54L, RASA4, RDM1, REEP1, RMI2, RNF41, RUMY4, RUNDC3B, S100P, SAMD13, SDHAF4, SDR16C5,
SEMA3A, SEPTIN1, SERTM1, SESN2, SESTD1, SH2B3, SLAIN1, SLC22A15, SLC35E2A, SLC39A11, SLC43A1, SLC67A1, SLITRK4, SMAGP, SMIM1, SNHG1, SNHG8, SOX9, SPARCL1, SPINK4, SPOCK3, SPRY2, SRPX, STAC, STARD4,
STC2, STK32B, STXBP1, SUDS3, SYT17, TAFA2, TBC1D4, TBX15, TC2N, TCF15, TGFBR3, TGIF2, THNSL1, TIPE1, TJP1, TM7SF2, TMEM170B, TMEM187, TMEM231, TMEM47, TOX2, TRAPPC6A, TRIB2, TRIB3, TSHZ2,
TSLP, TSPAN5, TXNDC16, UBE2R2, UCN, UGCG, UNC5B, USP3, VLDLR, VRTN, WDR76, WIPI1, WWC3, ZBED2, ZC3H6, ZDHHC23, ZEB1-AS1, ZNF251, ZNF532, ZNF766, ZSWIM9
